Set: Genes Up-Regulated In Cerebellum Of 12 Week Old ATXN1[82Q] Vs WT GSE122099
Species: Homo sapiens
Database: Enrichr library HDSigDB Human 2021
Study: GSE122099
Set type: gene signatures collected for Huntington's disease research
Resource: https://www.hdinhd.org/

Genes (499):
AK7, RAB31, BAIAP3, PPP1R3C, CNTFR, PYGB, CPE, FGFR1, SYT17, SLC29A3, RGS6, CPEB2, HRK, SORCS1, DCDC2, MOG, JAM3, RASGEF1B, ZWINT, DEFB136, CCND1, GSN, RIN2, EVA1A, RHPN2P1,
CNP, MAP3K20, DCAF12L1, PMEPA1, SLC18A2, NTRK2, IRX2, SLC2A13, AK3, BMF, ELOVL7, PLCB1, PTPRD, CD81, TMEM132B, MYO7A, NEO1, LAG3, PM20D1, FSTL1, ADGRG1, VGF, LAMC2, SLIT2, STK32C,
MOBP, BBC3, OMD, CD9, CSRNP3, POSTN, MXRA7, CAPN2, CLIC4, TGFBR1, CREB5, PAQR8, EBF1, CDH13, HAPLN2, CACNG4, AGL, PSAT1, ADRA2A, SMIM1, IGSF11, EEF1A1, B3GALT5, SULF1, ITM2C,
CRTAC1, IRS4, POLR2A, RYR2, ADORA2B, PTGR2, CDH6, CADM1, DSEL, KIAA0930, NT5DC2, VWA7, ZCCHC24, DNAH9, CARHSP1, CASP3, COCH, SMOX, SULF2, PLCXD1, TREM2, ANTXR1, SERPINE2, COL1A2, CACHD1,
EGLN3, PDLIM2, TMOD3, CEMIP, EFNA5, ADCYAP1, PIP4K2A, SLC7A11, SLC1A4, GRIN2D, MMD2, NEBL, LIMK1, LRP1B, ALX4, ACSL5, MYLIP, MYH7, LAPTM4A, NKAIN2, PDE1C, ID3, CD164, COL1A1, MEX3A,
DUSP16, SOAT1, CXCL14, CD200, MAPK4, GPRIN3, PLIN3, SLC6A20, AEBP1, ABAT, SLC2A4, AHI1, ECRG4, GAB1, ANGPT1, EBF3, PRDX1, CTSZ, PRODH, GALR1, GPR137C, TNFRSF12A, SLC6A5, FOLR1, ACAN,
TNPO1, GNA13, SEMA3D, SREBF1, PHLDA3, SHISAL1, TMEM179, MAMDC2, CX3CR1, HEG1, PCDH19, TMEM130, MN1, ARHGAP42, GLUL, EPB41L2, TF, SPP1, PPARGC1A, LPL, AGT, SPATA13, ARHGAP36, HACD2, COL16A1,
TMEM200C, PNMA2, SLC7A5, MNS1, PHLDB2, PRRX1, PANX1, CLIC1, STXBP3, CYP7B1, FMOD, USP11, KIRREL2, EVI2A, CACNA1E, ITIH5, VSTM2B, TMIE, GRM5, ALDH6A1, PPP2R3A, PTGDS, SLC24A4, NEFL, GABRQ,
EHD3, SNX10, PLCL1, ZDHHC20, ANKRD50, MINAR2, EDIL3, SLC22A17, ATP8B2, INPP5D, GPRASP1, FAM163B, CSF1R, SLC13A3, FGFR3, SLA, KHDRBS3, PAPPA, LAMP2, FBXO7, GFAP, GCA, PGRMC1, PGM1, SEMA3B,
TMEFF1, SYPL1, IGSF10, FZD9, ZDBF2, LIX1, GDPD2, LY6H, POU3F3, SMCO3, NKAIN1, PID1, MAGI3, ADAMTS15, ZNF365, GPAM, PAM, PBXIP1, OLIG1, RHOQ, ABCA8, PDGFD, ARNT2, RBMS3, ADCYAP1R1,
MSN, PIK3R1, ENDOD1, WDR6, WWC1, SCUBE3, BMPR1B, GLIS3, FAM20A, OGN, PDGFRA, ATP11A, SEMA3C, LAMB2, PLAT, ATP1A2, RHOB, KCNN2, MRC1, ZMAT4, ERBB4, TENM3, RCN2, RIDA, SLIT1,
DCAF12L2, CYGB, RCAN2, PCDH17, TYRO3, TAL1, ABHD4, SNTA1, ITPR2, SNCG, NADK2, TIMP2, NDRG1, SLC16A12, SFT2D2, DYNC1LI2, TLR2, CSPG4, ARHGAP24, NXPH1, C3AR1, SLC2A12, S1PR5, RHPN2, JUND,
TMBIM1, ENAH, CD84, ISOC1, PTPRT, CLDN1, ADRA1A, GRID1, DDC, ADSS1, MDK, FAM169A, LIFR, ABCA1, FOXJ1, SLC4A1, RTKN, KCNQ3, PALM2AKAP2, TMEM117, SHISA4, PAK3, SLC25A30, PCDH10, HNMT,
KCNC2, FARP1, CPT1A, FIBIN, PLEKHB1, TNFAIP6, SLC13A4, ELAVL2, ACADL, SDC4, DSP, ZNF704, PLAAT3, ITPKB, FZD2, GAA, ST6GALNAC3, TOX, MAST3, DIO2, EIF2AK3, ADGRA3, HEXB, FOXD1, ITGB8,
CBLN4, SLC41A2, DGKK, MARCHF8, ADCY8, THBS2, BACH2, KIAA1549, CDON, BICC1, SAMD5, PLA2G7, MLC1, CPM, ADAMTS5, TIMP3, CTSD, SUCLG2, ENPP4, REEP5, PHGDH, SIPA1L1, NTNG2, TTC21A, INHBA,
SH2D3C, ACSL3, PRDX6, MFSD2A, RND2, DNAH3, SLC7A2, ASS1, MAL, CDKN1C, CLU, NRSN1, PLP1, GABRG1, CYB561, RYR3, TENM2, CNOT6L, HADH, OLIG2, UCHL1, CLDN11, ACAA2, FNBP1L, VWA5A,
MSX1, CST3, CDH19, RAPGEF3, DCHS1, SLC39A12, NPR3, VSTM2L, ECM2, ADAMTS20, CTSO, CACNA1H, DBT, HYDIN, ARMCX5-GPRASP2, KCNA2, STK32A, GPRASP2, GABRB1, DTX4, DPYSL3, TRPS1, PDLIM1, FNDC3B, CD44,
ALDH1L1, ILDR2, MARCKS, NRARP, FBXO2, CSRP1, NOTCH3, ALDH2, DNAH2, MYRF, CYFIP1, TTYH1, LHFPL2, VCL, ACSF2, CFAP44, ALDH1B1, MGAT5B, BMP2K, CLCN5, TPRKB, SDK1, PADI2, LRRTM1, GJA1,
NGEF, ETNPPL, ALS2CL, CHD5, ALCAM, IQGAP2, MPEG1, APOE, NKX6-2, FBN1, CARTPT, POU3F2, MSANTD3-TMEFF1, HADHB, ARHGEF4, CD63, EEF1A1P5, BHLHE41, NXPH4, GPT2, TWSG1, OPRL1, MICALL1, PTPRF, NNAT,
ACSS3, CD82, MEGF6, CYP26B1, ATP2B4, ANLN, LIMD1, PTER, GLRA1, NTF3, C1QL3, SLC1A2, ATOH7, GRB10, MBP, EFNB3, MANBA, SYT16, CD38, INF2, BCAS1, GRB14, JUN, FXYD1
